Organism: Homo sapiens
Source: Enrichr library LINCS L1000 Chem Pert
Set type: genes differentially expressed after treatment with a drug or compound
Resource: https://clue.io/

Up-regulated or higher (50):
- AAGAB (alpha and gamma adaptin binding protein)
- ABR (ABR activator of RhoGEF and GTPase)
- AFF1 (ALF transcription elongation factor 1)
- APMAP (adipocyte plasma membrane associated protein)
- ATP2B1 (ATPase plasma membrane Ca2+ transporting 1)
- BNIP3 (BCL2 interacting protein 3)
- CAPG (capping actin protein, gelsolin like)
- CASP1 (caspase 1)
- CDC14A (cell division cycle 14A)
- COPZ1 (coat protein complex I subunit zeta 1)
- CXCR5 (C-X-C motif chemokine receptor 5)
- DAPK1 (death associated protein kinase 1)
- DDX31 (DEAD-box helicase 31)
- ENDOU (endonuclease, poly(U) specific)
- ERG (ETS transcription factor ERG)
- GNAT1 (G protein subunit alpha transducin 1)
- GTF2H2B (general transcription factor IIH subunit 2B (pseudogene))
- HEATR1 (HEAT repeat containing 1)
- IDS (iduronate 2-sulfatase)
- IFNGR1 (interferon gamma receptor 1)
- IFT122 (intraflagellar transport 122)
- IL12A (interleukin 12A)
- KCNQ1DN (KCNQ1 downstream neighbor)
- KLHL22 (kelch like family member 22)
- KLHL26 (kelch like family member 26)
- LOC100170939
- LOXL2 (lysyl oxidase like 2)
- LSM14A (LSM14A mRNA processing body assembly factor)
- MARS1 (methionyl-tRNA synthetase 1)
- MTCL1 (microtubule crosslinking factor 1)
- MTMR8 (myotubularin related protein 8)
- NOC2L (NOC2 like nucleolar associated transcriptional repressor)
- NPAS1 (neuronal PAS domain protein 1)
- NPAS2 (neuronal PAS domain protein 2)
- NQO2 (N-ribosyldihydronicotinamide:quinone dehydrogenase 2)
- NR4A3 (nuclear receptor subfamily 4 group A member 3)
- NTRK2 (neurotrophic receptor tyrosine kinase 2)
- OR10J1 (olfactory receptor family 10 subfamily J member 1)
- REEP4 (receptor accessory protein 4)
- RPAP1 (RNA polymerase II associated protein 1)
- RREB1 (ras responsive element binding protein 1)
- TAX1BP1 (Tax1 binding protein 1)
- TBC1D1 (TBC1 domain family member 1)
- TCF3 (transcription factor 3)
- TM4SF1 (transmembrane 4 L six family member 1)
- USP22 (ubiquitin specific peptidase 22)
- WDR7 (WD repeat domain 7)
- WFDC8 (WAP four-disulfide core domain 8)
- WWC2 (WW and C2 domain containing 2)
- ZNF16 (zinc finger protein 16)

Down-regulated or lower (28):
ADO ASGR2 ATXN10 ATXN7L1 BBX BCL7A BUB1 C2orf72 CDK1 CEBPE CENPC CGGBP1 CPNE1 CRYGA CYBB CYP39A1 DDX3X DNAJC22 EEF1D ERAP1 GOSR2 GREM2 H3C8 KBTBD11 NMT1
PLK1 PSMA7 RAB11FIP2

Gene list: CPC010 HEPG2 6H-BRD-K37021324-10.0
